Organism: Homo sapiens
Source: Enrichr library LINCS L1000 Chem Pert
Set type: genes differentially expressed after treatment with a drug or compound
Resource: https://clue.io/

Up-regulated or higher (20):
RAD50, EIF1AX, TNFRSF11B, C6orf62, GLP2R, ABI2, EBP, LAP3, BTN3A3, ZNF148, TCTA, C11orf71, CYP1A2, ARID5B, CAPRIN1, RAB11FIP2, COPZ2, CCNA2, PTK2B, CCR9

Down-regulated or lower (30):
- COL5A1 (collagen type V alpha 1 chain)
- HBB (hemoglobin subunit beta)
- RFC2 (replication factor C subunit 2)
- KXD1 (KxDL motif containing 1)
- CIZ1 (CDKN1A interacting zinc finger protein 1)
- CD86 (CD86 molecule)
- ASB1 (ankyrin repeat and SOCS box containing 1)
- CES3 (carboxylesterase 3)
- ACTB (actin beta)
- GTF2A1 (general transcription factor IIA subunit 1)
- CDH18 (cadherin 18)
- GUCA2B (guanylate cyclase activator 2B)
- DAXX (death domain associated protein)
- MYL9 (myosin light chain 9)
- GFI1B (growth factor independent 1B transcriptional repressor)
- OXCT1 (3-oxoacid CoA-transferase 1)
- EGFR (epidermal growth factor receptor)
- CLTA (clathrin light chain A)
- PRKCI (protein kinase C iota)
- TIMM17B (translocase of inner mitochondrial membrane 17B)
- HROB (homologous recombination factor with OB-fold)
- GPR25 (G protein-coupled receptor 25)
- C2CD2 (C2 calcium dependent domain containing 2)
- AP3D1 (adaptor related protein complex 3 subunit delta 1)
- STAT5B (signal transducer and activator of transcription 5B)
- DUSP3 (dual specificity phosphatase 3)
- PSME2 (proteasome activator subunit 2)
- PRUNE1 (prune exopolyphosphatase 1)
- H2AC8 (H2A clustered histone 8)
- GRID2 (glutamate ionotropic receptor delta type subunit 2)

Gene set: CPC005 MCF7 24H-wortmannin-10.0
